Set: CPNE7
Species: Homo sapiens
Database: Harmonizome dataset LINCS L1000 CMAP CRISPR Knockout Consensus Signatures
Description: copine VII. This gene encodes a member of the copine family, which is composed of calcium-dependent membrane-binding proteins. The gene product contains two N-terminal C2 domains and one von Willebrand factor A domain. The encoded protein may be involved in membrane trafficking. Two alternatively spliced transcript variants encoding different isoforms have been found for this gene. [provided by RefSeq, Nov 2008] (NCBI Entrez Gene Database, 27132)
Link: https://ncbi.nlm.nih.gov/gene/27132
Set type: gene perturbation
Association: gene-gene associations by differential expression of gene A following perturbation of gene B
Measurement: gene expression by L1000 assay

Increased expression (249):
RPS4Y1, HS2ST1, CST3, DLK1, ASCL1, AKAP12, S100A12, C7, EPAS1, SERPINA1, CACNA2D2, NEBL, LTF, MGP, NQO1, RNF167, ALDH1A1, COPS7A, RHOB, SLC47A1, SMARCA1, ARID4A, VWF, PAN2, AKAP8,
AOX1, PLBD1, CD302, SFTPD, PITPNC1, IFRD2, BIRC5, PRKACB, KYNU, STK10, MAL, MYBL2, IL6ST, NUDT9, CSTA, NADK, FOSB, SORL1, FCN1, CDC20, SELL, PHB2, CTSC, GPX3, SERHL2,
SULT1A1, HLA-DPA1, CD52, PIK3CD, IFITM3, MEIS2, DNAJA3, RNASEH2A, TCTN1, RNF130, ALDH1A3, KRT18, PTPRN2, CSK, MSX1, PER3, SOBP, HEY1, HAUS7, GPC3, MT2A, FGR, IL27RA, S100A9, TP53,
CARHSP1, TCIM, ANXA6, ZNF185, APOBEC3A, PDZD2, UGT2B28, FXYD6, SPRR2B, PEG3, DHRS2, SCNN1A, PRMT1, MYO5C, ACADL, KAZN, SPARC, LYZ, TIA1, GSTA4, TSPYL5, SRPRA, LTA4H, TADA2A, PDIA3,
FKBP10, HERPUD1, GCH1, ABLIM1, STXBP2, PDGFC, MTARC2, NR2F2, BAALC, VIPR1, TACSTD2, TBL1X, MNDA, PAFAH1B3, CLEC7A, TMT1A, MRPL12, SIDT2, POU4F1, ERBB2, GZMK, SCG5, DKK3, CADPS2, FMO2,
CLCA2, CIAO3, HPD, NOX4, GANAB, CDCA4, CD81, DCXR, NINL, ULK2, KDM5D, POLR2D, HOPX, NEFH, PCGF2, PRKD1, KCNJ16, PBX1, SLC25A11, NUP85, HAUS4, ASF1B, NUCKS1, IRF8, ANP32B,
PRF1, PTBP1, FGF13, COL4A3, TFPI, FUS, PGC, BGN, TMEM268, PRSS21, MS4A6A, GZMB, CDS1, TRMT5, ARHGEF4, CPE, FCHSD2, MSMB, RERE, CTDSP1, ACP2, FLOT2, NME4, PRPF19, PRAME,
RETREG1, NACC2, ATP9A, MT1HL1, PLK1, IMPA2, NSMF, DENND2B, RAD23B, ALDH3A2, CAPZB, AURKB, ASB13, ADCY2, CX3CL1, EPN2, ABCA3, CCL5, IARS2, B3GNT1, JADE2, ALDH3B2, CS, ZFP36L1, SLC15A2,
SFTPA2, CIRBP, SPARCL1, C5AR1, CRTC3, H2AC25, MYH10, ERAL1, BCL2, MRPL23, SNCA, STON1, CYFIP2, GDI2, ERP29, TMPRSS11E, ENG, LYL1, CLSTN1, WWOX, NT5DC2, SCGB1A1, G6PD, CPVL, NR1D2,
RFC2, SORBS3, TRPC1, TEAD4, ALDOC, PYGB, IFT52, HDAC6, MPO, DUSP1, MAGEA3, ANOS1, DHRS3, MSLN, SRSF6, FOXC1, MUC1, TNFAIP3, CBFB, PTPRA, DNM1, EIF4B, TRAF4, ADCY3

Decreased expression (250):
SPINK1, TIMM22, AREG, LGALS4, FIS1, CHAC1, LSM5, RTN2, XPO7, SPON2, FABP1, TMEM158, SCGB1D2, CLIC5, FCGBP, SNAI2, JCHAIN, HSD17B2, XIC, PLK2, STK17A, RRS1, KRT20, CEMIP, SLC30A1,
ASNS, TSPAN8, RRAGA, TFF3, PLAAT3, ASS1, REG3A, HEPH, PFDN4, MAB21L2, LITAF, COL15A1, PERP, LBH, REG1A, SLC26A3, REG1B, COL14A1, GCNT3, SPRED2, MUC13, PLA2G2A, GPA33, PDCD10, OLFM4,
SCGB2A2, STC1, TMEM70, F2RL1, H1-2, SLC12A2, ZG16, PLAU, SST, LUM, FAM3C, TXN, BHLHE41, CXCL5, COXFA4, CXCL8, PHLDA2, STC2, HK2, PSMC2, DUSP5, INHBB, PCK1, IFIT3, GUCA2A,
NAT1, PHLDA1, IFI6, LMNA, CYP1B1, CEACAM1, COX7B, ATP5MF, CLDND1, SUPV3L1, P4HA1, KRT23, TXLNA, LPAR1, PTP4A1, NAMPT, FTH1, IPO13, ASPN, AP3S1, ISG15, THY1, UQCRQ, TNNT1, CEACAM7,
TSC22D2, ZNF395, COX7A2, RAB9A, SPINK4, METRN, EEF1A2, GLA, GAS1, CTSD, OLFML2B, LAMTOR3, ANXA4, PLS1, RASGRP3, SLC38A1, CDH17, ATP2B1, SLC2A1, COMP, TUFT1, CNN3, DEFA5, CDH1, SPRY2,
TPD52, RSAD2, ACSL4, DEPP1, MS4A12, PIGR, CEBPB, CHI3L1, ZNF217, MYL11, CLCA4, RNASE1, TUBB2A, S100A10, MYO1B, DEPTOR, ITGA6, DOK5, CREG1, ALOX5AP, GARS1, EFHD1, PPP1R3C, CCNB1, CTSK,
PLGRKT, PENK, CCNG2, TFRC, SLC20A1, ITGA7, MAP1A, DUOX2, MEP1A, GREM1, AKR1C3, CKS2, KDM6A, CLTB, BIRC3, COL5A1, UQCR11, BEX3, SLN, SFRP4, KIAA0232, GSPT2, TGFBI, LIF, ALDOB,
GCG, CAPZA2, RAP2B, SSH1, PANK3, CA4, MUC5B, AMIGO2, C14orf132, DDX21, MXRA5, CMAS, SPRY1, GPNMB, LAD1, GALNT3, RCAN1, ACAN, MOSPD1, MME, PTK2B, EMP1, CHMP5, TNFRSF12A, PUM3,
NID2, TNNI1, TTR, SDCBP, RNF6, POLR2J2, IFNGR1, PDCD4, TBL1XR1, RPS27L, CFTR, MEST, KLHL41, ADAMTS5, HABP2, HPGD, NR5A2, SOD1, RBX1, SELENBP1, DSG2, MMP3, ATP6V1A, PIK3CA, TM4SF4,
ENPP2, KLF5, SERINC1, CYB5A, XK, ZBTB18, MAN2A1, H2AC6, GSN, CD248, TWF1, UBE2B, MXI1, ELN, MITF, OGT, DCTN6, MIR22HG, TIPARP, PUDP, TMEM59, SCPEP1, AVL9, CD58, SERPINH1
